Lead (II) Acetate-200 mg/kg in Saline-Rat-Bone marrow-0.25d
Rattus norvegicus, Enrichr library DrugMatrix

Set type: genes differentially expressed in rat or human cells and tissues after a compound
Resource: https://ntp.niehs.nih.gov/drugmatrix/

Up-regulated or higher (296):
Rap1b Cs Acta2 Iqgap3 Cd74 Id2 Alox15 Dnajc9 Eef1g Tagln2 RGD1561181 Mthfd2 Atp2b1 Cr1l Ubl3 Rps7-ps20 Aoc3 Lyz2 Rnf10 Kmt2c Galnt2 Ebf1 Zfx Xpo7 Bst1
Fmnl3 Srgn Npy Ppp2cb RGD1564906 Ddx54 Pkd2 Cdc50a Rps8 Trappc2 Cdc25b Cdip1 Atp5f1c Asic3 Ssx2ip C1qc Haus4 Cltc Fundc1 Runx1 Capn15 Snrpel1 Ppp1cb Dnajc8 Ppp4r3a
Tacc3 Amfr Polr2g Rps3a Cd44 Cnot8 Alpk3 Rps5 Mmp2 Mgst1 Mgat3 Atp6v1f Pgap6 Polr2f Tmed9 Pip5k1b Uqcrh Rps20 Cd1d1 Fam98c Serpini2 Pabir1 Ifngr1 Gclm Oas1k
Rpl32 Nptxr Selenoh Nedd4l Ca2 Lig1 Rack1 Tacr1 Carhsp1 Scn4a H2az2 Pld2 Rnf130 Ldhal1 Lage3 G3bp2 Cdca4 Atp5pb Ube2b Ghdc Cox7b Tfrc Snx3 Gmfg Tnf
Glul Paics Calm2 Rps17 Hmbs Rpl35a Cxxc5 Nudc Clta Bpgm Hspa5 Lcp1 Farsb Lgals3 Hypk Tspan3 Dnaja2 Thada Lypla2 Gpnmb Arl8b Ptpn11 Ndufv2 Cfl1 Clk3
Tardbp Cox5a Tpt1 Dapk1 Cdr2 Cd63 LOC120102456 Rac1 Cdc42 Txnip Ccl6 Zfand6 Rab28 Phf2 Rps10 Mdh2 Rraga Incenp Selenow Tmem183a Psma2 Rpl13a Pnrc1 HIAT1 Acyp1
Psma6 Rpl29 Glod5 Fam117a Ndufb11 Pcbp1 Ube2r2 Creg1 Tsc22d4 Cib1 Mrpl53 Mpp1 Sec11a Gripap1 Cdkn2c Ranbp9 Srsf11 Cblb Arf4 Hp Gins1 Nme2 Ybx3 Rpl10 Krcc1
Hmgb2 Pklr Cd37 Anxa1 Rere Baat Ssb Zfp36l2 Zfp638 Memo1 Dusp7 Pgam1 Urod Mrps5 Rpia Mki67 Rpsa Uba2 Ucp2 Ccni Atp6v1a Med1 Pdcd6ip Stt3b Rhog
Pkib Nipsnap3a Ifit1 Dohh Vdac3 Llph-ps1 Zc3h15-ps3 Stard7 Cd36 Tmcc2 Ankrd13c Peds1 Gch1 Pola2 Ldha Kmt5a Fech Rrp7a Syvn1 Hspe1 Snrpb Hnrnpk Sub1 Zfc3h1 Lsm5
Fam193b Vim Gsta2 Nptn Ptcd3 Dusp2 Snx5 Slc40a1 Mfn2 Qki Rps11 Smim14 Cdh1 Psmb4 Psme2 Mrpl43 Sdcbp Asxl1 Ssr2 Atp5mf Stmn1 Dcun1d5 Pecr Slc1a5 Prg2
Hrg Tmed2 Foxn3 Faap24 Selenof Lsm12 Dynll1 Vps51 Jchain Mmp14 Nop10 Dync1i2 Gtf2h5 Cks2 Rnpc3 Rab5if Ceacam1 Ypel4 Hif1a Son Hmgb1 Klhl24 Dstn Psenen Tk1
Katnbl1 Ndufs6 Papola Tada1 Snw1 Lrba Coxfa4l3 Kcna2 Pon2 Mpst Txn1 Gabarap Hmga2 Lmo4 Sars1 Emb Inhbe Rbm3 Armc8 Fth1 Nfe2

Down-regulated or lower (304):
Zfp219, Mknk1, Sfpq, Atp5mc3, Sdhb, Pmvk, Akr1a1, Stk38, Map2k5, Tusc3, Ggh, Rasa3, Hdac1, Btf3, Cyb561a3, Trim28, Kifc1, Chd3, Cops4, Dpp7, Itm2c, Gar1, Fgl2, Slc66a2, Zfp414,
Cdc45, Pnp, Ddx27, Mpc1, Smad5, Clk4, Cabin1, Triobp, Psmd13, Hmgn3, Gars1, Rnf7, Cisd1, Sparc, Serp1, Psmb10, Nudt16l1, Selenop, Rpl21, Msrb1, Bloc1s2, Samm50, Nsmaf, Arrb2, Isca1,
Pcolce, Tor1aip1, Arhgap11a, Nedd4, Rpl23, Ppil3, Fermt3, Ubqln4, Brd7, Rpl39, Med20, Anapc2, Usp3, Gstp1, Ptpn18, Git2, Sephs1, Prc1, Fcna, Tgfbr1, Rbm22, Hemgn, Gpc1, Dnajc15, Rps15,
Sav1, Actl6a, Rps19, Atad2, S100a9, Arhgef3, Bsg, Dennd5a, Acp5, C20h6orf136, Tnc, Psmb7, Hcfc1r1, Cenpt, Dek, ARD1, Eif4a1, Plod2, Cnot9, Atg16l1, Psme4, Rpl12, RGD1563521, Cndp1, Chst10,
Sft2d1, Gtf3c1, Tbca, Atp6v1c1, Cc2d1b, Igfbp5, Anapc11, Kel, Eif3g, S100a4, Bms1, Taldo1, Nup210, Spats2, Col10a1, Manbal, Ubqln1, Pitpnb, Arap1, Cdca8, Pole, Nkg7, Gda, Hspa8, Lsp1,
Isyna1, Mrpl28, Habp4, Rabl6, Lamtor1, Smco4, Map3k12, Adam15, Wipf1, Eef1b2, Nop53, Srrm1, Mag, Cyb5a, Ywhag, Unc119, Lyar, Prph, Il16, Gadd45a, Cxcl12, Sae1, Mesd, Trak2, Tmpo,
Gusb, Gnb1, Numa1, Col9a2, Khk, Mob1a, Hbs1l, LOC366772, Ythdf1, Lcn2, Brpf1, Ctbp1, Ppp1ca, Vdac2, Csde1, Guk1, Tmem14c, Swi5, Psmb3, Copb2, Gtpbp2, Rpl6, Slpi, Srd5a3, Ostf1,
Ifrd2, H1f0, Rhoc, Tbc1d2b, Nudt21, Cotl1, Usf2, Septin1, Ctdsp1, Syk, Alas2, Ndufb8, Ypel3, Nsun2, Bach1, Nlgn2, Cmss1, Srsf5, Orm1, Dazap1, Ppp1cc, Tmem50a, Kansl2, Hopx, Psma1,
Rnpep, Rnaset2, Arl4a, Col1a1, Rapsn, Anp32e, Lzts2, Lgals3bp, Ccne1, Psma4, Tpm4, Ckap5, Sf3b2, Erp29, Rpl10a, Fancd2, Trappc1, Sumo3, Use1, Phb2, Ncoa3, Tyrobp, Bnip3l, Sms, Spc24,
Tubb5, Gss, Gpx3, Eif2s1, Polr2i, Cdk1, Cox7a2l, Arid2, Cavin2, Tubb4b, Pgghg, Fcnb, Dennd4b, Zc4h2, Tmem256, Ccdc12, F5, Fam120a, Hal, Vps29, Syncrip, Nsa2, Abcb10, Arl5c, Ddx1,
LOC679725, Zdhhc16, Ppp1r18, Dmac1, Ndufa5, Prdx2, Emc6, Copz1, Polr2c, Rps6, Mat2b, Arpc1a, Dnase1l3, Abcb6, Dhrs1, Adora1, Rbpms2, Etf1, Npc2, Eif5, Mrps12, Rgr, Hipk1, Bud23, LOC682398,
Furin, Puf60, Ubl4a, Flna, Ints13, Psmc4, Kntc1, Numb, Minpp1, Tuba1b, Itpa, Map4k2, Atg101, Lrrfip2, Cep85, Odc1, Ptp4a3, Mta2, Rexo2, Baz1b, Ap2m1, Sert1, Popdc2, Tpsb2, Spp1,
Lig4, Pik3cd, Cfap141, Plac8
